# Cepharanthine_HepG2/C3A

Organism: Homo sapiens
Source: Harmonizome dataset Tahoe Therapeutics Tahoe 100M Perturbation Atlas
Set type: drug perturbation
Association: gene-drug perturbation associations by differential expression of gene following drug perturbation
Measurement: gene expression by RNA-seq

Cepharanthine perturbation in HepG2/C3A cell line (Tahoe Therapeutics)

Increased expression (100):
FN1 AKAP12 PLCB1 SAMD4A SVIL SPTBN1 HIVEP2 GBE1 DCBLD2 MT2A TNS1 VEGFA PEG3 FTH1 MACF1 NDRG1 EIF3A SDC4 MYH9 GRB10 DSPP IGFBP1 SMAD3 ITGA2 EEF2
FAM107B ATXN1 DSCAM NFE2L1 AGAP1 KIAA1217 UBR4 ASPH FOXP1 BCL2L1 COL7A1 HOOK2 CRIM1 ITGB5 ERN1 EIF4B KYNU VCL PPP1R15A PTPRN2 SORL1 DHRS2 ERRFI1 PLOD2 FLNA
DIAPH1 ALPK2 SLC16A3 ITGAV ACSL5 EPAS1 CTNND1 FAT1 FRMD5 PAWR ACTG1 ANKRD1 TGFBR2 DOCK5 ASAP2 DST PMM2 RUNX1 PLEC CTSB CSNK1A1 SYNE1 SMURF2 JAG1 PFKFB3
FHL2 FLNB CLTB SLC2A3 ITGB1 SRRM2 CPEB4 MYO5B IMMP2L STC2 SHB PPARD FAM13A RPL3 GSE1 BHLHE40 SPIRE1 RAD51B ITPR3 NEDD9 GCLC EXT1 NABP1 TBC1D22A ABTB2

Decreased expression (100):
APOB APOA2 SERPINE1 GPC3 RPS6 SCD ACSL4 TPT1 EML4 FBF1 CP A2M FNDC3B RPL11 ROBO1 SERPINA1 RPS8 EHBP1 HSP90B1 HSP90AA1 RPS24 HSPD1 PABPC1 FTL RPL34
LYZ TM4SF1 ATP1A4 TRIM26 RPLP2 HSPA5 C3 ATP1B1 RPL35A TMEM123 RPLP1 SESTD1 RPS13 GAPDH ACSL3 ITIH2 PTCHD4 RPS27A PTMA PTPRM CAMK2N1 SLC6A14 SCN9A RERE SELENOP
RPL37A RPL31 TFPI PARD3 BMPR2 RPS23 NPAS2 PERP AMBP RACK1 RPS25 ISG15 MAN1A1 NPR2 MATN3 SOX5 ARL5A CST3 KPNB1 RPS12 GNAS UBE2D2 SOD2 MAML2 APOE
RPL27A RPL5 GMDS NRIP1 PLA2G2A RPS29 APOC1 RPL30 IER3 PDIA3 ENO1 GNAQ CYP51A1 RPL36A HSP90AB1 TAX1BP1 GCC2 CALM2 RAPGEF5 PDE4D AHSG RPL26 DOK6 BIRC6 CCL20
